Set: Doxorubicin (hydrochloride)_NCI-H596
Species: Homo sapiens
Database: Harmonizome dataset Tahoe Therapeutics Tahoe 100M Perturbation Atlas
Description: Doxorubicin (hydrochloride) perturbation in NCI-H596 cell line (Tahoe Therapeutics)
Set type: drug perturbation
Association: gene-drug perturbation associations by differential expression of gene following drug perturbation
Measurement: gene expression by RNA-seq

Increased expression (73):
MBNL2, HSP90B1, NAP1L1, CTNNA1, CANX, HSPA5, MATR3, HSP90AA1, EEF2, UBAP1, DNAJC1, JMJD1C, ADIPOR2, PDE10A, GFPT1, MEF2A, ZFAND3, NAV1, DYRK1A, ANXA2, TCF12, FNDC3A, KMT2C, RPL36, USP9X,
PCBP2, FNDC3B, PTP4A2, RPS19, ARHGAP21, DDIT4, PPP6R3, TPT1, RBPJ, HNRNPU, HOOK2, HNRNPA2B1, DLG1, OGA, RBM39, ASPH, FAM13A, PRRC2C, RPL37A, RPS12, SPAG9, B2M, HLA-B, KMT2E, GOLGB1,
RPL13A, PABPC1, NAMPT, PARD3, PDE4D, PALM2AKAP2, EIF1, IGFBP3, RPLP1, PDLIM5, POLR2A, NPM1, ATP2B1, RPL35A, MON2, BRIP1, ENO1, HSP90AB1, ACTG1, KDM5B, PGK1, RPS27A, NPAS2

Decreased expression (58):
FN1, GAPDH, EGFR, MYO1E, ITGB1, TRIO, LDHA, RPS3, MYO6, MT2A, CD44, IMMP2L, USP34, TPM4, YWHAZ, TMSB10, LRRFIP1, CXCL8, SEMA3A, HERC4, SERPINE1, SBF2, MYOF, GPC6, VIM,
PKM, FTL, IGF2BP2, ABL2, PLOD2, SLTM, PTMA, GPRC5A, KTN1, RPL23, ELL2, LMO7, ERO1A, GBE1, YBX3, NDRG1, AGAP1, RPS8, PRELID2, MAML3, SRPK2, RPS6, P4HA1, IGFBP5, DSCAM,
MKLN1, PITPNC1, PTK2, CHD9, NSMCE2, KCNMA1, PTGS2, LRP1B
